Gene list: CPC012 NPC 24H-t7765-10.0
Species: Homo sapiens
Database: Enrichr library LINCS L1000 Chem Pert
Set type: genes differentially expressed after treatment with a drug or compound
Resource: https://clue.io/

Up-regulated or higher (93):
SLC27A3, MPZL1, CLN5, KCNF1, VEGFA, SLC3A2, CTF1, ZNF10, NSUN6, MAP2K3, PTPN21, RPA1, IREB2, RBM15B, SNHG20, ADAM10, KARS1, CASKIN2, CTSE, ANKRD12, RPL18, PTMA, NRXN2, SPINK2, RRP8,
PRX, PATJ, CTTN, TFCP2, PKLR, ITPR1, CD40, PPCDC, SOX11, CREB1, SERPINB13, HADHA, PODXL, TBX10, SLC38A7, PPP1R14B, WNT7A, AOX1, WSB2, TGFBR2, XK, COL4A6, NQO2, CLCNKB, KLHL27,
PRDM2, TCF12, SLC30A10, CLN3, NPAS1, NR4A2, ASRGL1, PAH, KCNMA1, ERLIN1, HNRNPH3, CEP97, ITGA8, PLXNB2, ATP6V0E1, NPEPL1, ADD3, PLXDC1, RFX1, ITGBL1, SLC29A1, RREB1, EP300, CD81, FRZB,
RPL31, PRNP, COL19A1, MVB12B, TNFRSF11B, GNL3L, SSTR3, GTF2F1, RGS5, SQLE, ADH5, TCP10L, RPAP1, PTK2B, GFI1, APOA1, REEP4, EDA2R

Down-regulated or lower (122):
- DHRS2 (dehydrogenase/reductase 2)
- ATP6V1D (ATPase H+ transporting V1 subunit D)
- HES1 (hes family bHLH transcription factor 1)
- CCN2 (cellular communication network factor 2)
- GNB5 (G protein subunit beta 5)
- ARAP3 (ArfGAP with RhoGAP domain, ankyrin repeat and PH domain 3)
- DCUN1D4 (defective in cullin neddylation 1 domain containing 4)
- CD7 (CD7 molecule)
- COLGALT2 (collagen beta(1-O)galactosyltransferase 2)
- CEBPE (CCAAT enhancer binding protein epsilon)
- FBXO5 (F-box protein 5)
- SEC22B (SEC22 homolog B, vesicle trafficking protein)
- RUVBL1 (RuvB like AAA ATPase 1)
- ARHGAP28 (Rho GTPase activating protein 28)
- CPSF7 (cleavage and polyadenylation specific factor 7)
- DNAJC9 (DnaJ heat shock protein family (Hsp40) member C9)
- CDKN2D (cyclin dependent kinase inhibitor 2D)
- MTFR1 (mitochondrial fission regulator 1)
- CSPG5 (chondroitin sulfate proteoglycan 5)
- ADAR (adenosine deaminase RNA specific)
- CASP3 (caspase 3)
- RXYLT1 (ribitol xylosyltransferase 1)
- IGFBP1 (insulin like growth factor binding protein 1)
- CA12 (carbonic anhydrase 12)
- FAM162A (family with sequence similarity 162 member A)
- BCL7A (BAF chromatin remodeling complex subunit BCL7A)
- PIP4K2B (phosphatidylinositol-5-phosphate 4-kinase type 2 beta)
- LINC00652 (long independently transcribed non-coding RNA 652)
- CDK2 (cyclin dependent kinase 2)
- FOLH1 (folate hydrolase 1)
- KCND2 (potassium voltage-gated channel subfamily D member 2)
- DIAPH1 (diaphanous related formin 1)
- ZNF821 (zinc finger protein 821)
- CHD7 (chromodomain helicase DNA binding protein 7)
- ZNF91 (zinc finger protein 91)
- BTG3 (BTG anti-proliferation factor 3)
- GAPDH (glyceraldehyde-3-phosphate dehydrogenase)
- C1QBP (complement C1q binding protein)
- UBE3B (ubiquitin protein ligase E3B)
- CRK (CRK proto-oncogene, adaptor protein)
- AAK1 (AP2 associated kinase 1)
- BCAM (basal cell adhesion molecule (Lutheran blood group))
- FBXL12 (F-box and leucine rich repeat protein 12)
- EXT2 (exostosin glycosyltransferase 2)
- ASPH (aspartate beta-hydroxylase)
- EPX (eosinophil peroxidase)
- C1GALT1 (core 1 synthase, glycoprotein-N-acetylgalactosamine 3-beta-galactosyltransferase 1)
- EED (embryonic ectoderm development)
- AMACR (alpha-methylacyl-CoA racemase)
- ALOX5 (arachidonate 5-lipoxygenase)
- ABCE1 (ATP binding cassette subfamily E member 1)
- GABRG2 (gamma-aminobutyric acid type A receptor subunit gamma2)
- DTNB (dystrobrevin beta)
- FRMD4B (FERM domain containing 4B)
- ZNF862 (zinc finger protein 862)
- PUF60 (poly(U) binding splicing factor 60)
- C2orf72 (chromosome 2 open reading frame 72)
- CYP1A1 (cytochrome P450 family 1 subfamily A member 1)
- BHLHE40 (basic helix-loop-helix family member e40)
- AKR1B1 (aldo-keto reductase family 1 member B)
- PPIG (peptidylprolyl isomerase G)
- FAM163A (family with sequence similarity 163 member A)
- DLGAP1 (DLG associated protein 1)
- C1QL1 (complement C1q like 1)
- PNKP (polynucleotide kinase 3'-phosphatase)
- ELAC2 (elaC ribonuclease Z 2)
- ETHE1 (ETHE1 persulfide dioxygenase)
- CDC25A (cell division cycle 25A)
- BLCAP (BLCAP apoptosis inducing factor)
- FBXW7 (F-box and WD repeat domain containing 7)
- KIAA0319L (KIAA0319 like)
- ICAM1 (intercellular adhesion molecule 1)
- FAM149B1 (family with sequence similarity 149 member B1)
- KIFBP (kinesin family binding protein)
- ALAD (aminolevulinate dehydratase)
- CCPG1 (cell cycle progression 1)
- ADI1 (acireductone dioxygenase 1)
- EML3 (EMAP like 3)
- CORO1A (coronin 1A)
- ARHGAP25 (Rho GTPase activating protein 25)
- STAT5B (signal transducer and activator of transcription 5B)
- DFFB (DNA fragmentation factor subunit beta)
- AJAP1 (adherens junctions associated protein 1)
- EXOC3 (exocyst complex component 3)
- HFE (homeostatic iron regulator)
- CACTIN (cactin, spliceosome C complex subunit)
- HAGH (hydroxyacylglutathione hydrolase)
- ANKRD36BP2 (ankyrin repeat domain 36B pseudogene 2)
- CENPN (centromere protein N)
- CNPY2 (canopy FGF signaling regulator 2)
- HNRNPAB (heterogeneous nuclear ribonucleoprotein A/B)
- EGR1 (early growth response 1)
- RPL39L (ribosomal protein L39 like)
- ECPAS (Ecm29 proteasome adaptor and scaffold)
- CALM1 (calmodulin 1)
- JPT2 (Jupiter microtubule associated homolog 2)
- ARHGAP33 (Rho GTPase activating protein 33)
- TGFBR2 (transforming growth factor beta receptor 2)
- NTRK2 (neurotrophic receptor tyrosine kinase 2)
- DENR (density regulated re-initiation and release factor)
- SLC35F6 (solute carrier family 35 member F6)
- LINC00574 (long independently transcribed non-coding RNA 574)
- TEDC2 (tubulin epsilon and delta complex 2)
- SLC25A16 (solute carrier family 25 member 16)
- ELP5 (elongator acetyltransferase complex subunit 5)
- ATP2B3 (ATPase plasma membrane Ca2+ transporting 3)
- QTMAN (queuosine-tRNA mannosyltransferase)
- PCMT1 (protein-L-isoaspartate (D-aspartate) O-methyltransferase)
- NAXD (NAD(P)HX dehydratase)
- PIK3R4 (phosphoinositide-3-kinase regulatory subunit 4)
- CA4 (carbonic anhydrase 4)
- CCR9 (C-C motif chemokine receptor 9)
- AKT1 (AKT serine/threonine kinase 1)
- CALR (calreticulin)
- ESRRA (estrogen related receptor alpha)
- EEA1 (early endosome antigen 1)
- COL10A1 (collagen type X alpha 1 chain)
- COL11A2 (collagen type XI alpha 2 chain)
- CACNA1G (calcium voltage-gated channel subunit alpha1 G)
- HDAC6 (histone deacetylase 6)
- CDKL3 (cyclin dependent kinase like 3)
- RTL10 (retrotransposon Gag like 10)
